sulfathiazole-4769
Homo sapiens, Harmonizome dataset CMAP Signatures of Differentially Expressed Genes for Small Molecules

Set type: small molecule perturbation
Association: gene-small molecule associations by differential expression of gene following small molecule perturbation
Measurement: gene expression by microarray

Increased expression (99):
- ADGRB3 (adhesion G protein-coupled receptor B3)
- AGFG2 (ArfGAP with FG repeats 2)
- AKR1B1 (aldo-keto reductase family 1 member B)
- APC (APC regulator of Wnt signaling pathway)
- ARHGEF12 (Rho guanine nucleotide exchange factor 12)
- ART1 (ADP-ribosyltransferase 1)
- B3GNT2 (UDP-GlcNAc:betaGal beta-1,3-N-acetylglucosaminyltransferase 2)
- B3GNT3 (UDP-GlcNAc:betaGal beta-1,3-N-acetylglucosaminyltransferase 3)
- BGN (biglycan)
- BHMT2 (betaine--homocysteine S-methyltransferase 2)
- CD209 (CD209 molecule)
- CDC42BPA (CDC42 binding protein kinase alpha)
- CDH10 (cadherin 10)
- CEMP1 (cementum protein 1)
- CFAP410 (cilia and flagella associated protein 410)
- CHRNB1 (cholinergic receptor nicotinic beta 1 subunit)
- CST4 (cystatin S)
- CTSF (cathepsin F)
- CYP2U1 (cytochrome P450 family 2 subfamily U member 1)
- DAGLA (diacylglycerol lipase alpha)
- DCAF4 (DDB1 and CUL4 associated factor 4)
- DGCR6L (DiGeorge syndrome critical region gene 6 like)
- ELOVL2 (ELOVL fatty acid elongase 2)
- ERG28 (ergosterol biosynthesis 28 homolog)
- ERN1 (endoplasmic reticulum to nucleus signaling 1)
- FBLN1 (fibulin 1)
- FCF1 (FCF1 rRNA-processing protein)
- FGFR2 (fibroblast growth factor receptor 2)
- FZR1 (fizzy and cell division cycle 20 related 1)
- GASK1B (golgi associated kinase 1B)
- GBP1 (guanylate binding protein 1)
- GJB3 (gap junction protein beta 3)
- GPR3 (G protein-coupled receptor 3)
- GUSBP3 (GUSB pseudogene 3)
- HDAC9 (histone deacetylase 9)
- HIPK2 (homeodomain interacting protein kinase 2)
- HRH2 (histamine receptor H2)
- IGHG1 (immunoglobulin heavy constant gamma 1 (G1m marker))
- IRF4 (interferon regulatory factor 4)
- IRS4 (insulin receptor substrate 4)
- ITPR1 (inositol 1,4,5-trisphosphate receptor type 1)
- JAK3 (Janus kinase 3)
- KCND3 (potassium voltage-gated channel subfamily D member 3)
- KCNH2 (potassium voltage-gated channel subfamily H member 2)
- KCNMA1 (potassium calcium-activated channel subfamily M alpha 1)
- KDM5C (lysine demethylase 5C)
- KRT32 (keratin 32)
- LILRA4 (leukocyte immunoglobulin like receptor A4)
- LRRN3 (leucine rich repeat neuronal 3)
- LRRTM2 (leucine rich repeat transmembrane neuronal 2)
- MAF (MAF bZIP transcription factor)
- MAP3K13 (mitogen-activated protein kinase kinase kinase 13)
- MAS1 (MAS1 proto-oncogene, G protein-coupled receptor)
- MCOLN3 (mucolipin TRP cation channel 3)
- MPPE1 (metallophosphoesterase 1)
- NCAM1 (neural cell adhesion molecule 1)
- NEFM (neurofilament medium chain)
- NLGN1 (neuroligin 1)
- NR5A2 (nuclear receptor subfamily 5 group A member 2)
- OLFM1 (olfactomedin 1)
- OPRM1 (opioid receptor mu 1)
- PDE4B (phosphodiesterase 4B)
- PDPR (pyruvate dehydrogenase phosphatase regulatory subunit)
- PHEX (phosphate regulating endopeptidase X-linked)
- PI4K2A (phosphatidylinositol 4-kinase type 2 alpha)
- PIP (prolactin induced protein)
- PLAG1 (PLAG1 zinc finger)
- POU2F2 (POU class 2 homeobox 2)
- PPP1R2C (PPP1R2 family member C)
- PRB1 (proline rich protein BstNI subfamily 1)
- PRPH2 (peripherin 2)
- RARB (retinoic acid receptor beta)
- REC8 (REC8 meiotic cohesin complex component)
- RFX2 (regulatory factor X2)
- RPLP2 (ribosomal protein lateral stalk subunit P2)
- RPS4Y1 (ribosomal protein S4 Y-linked 1)
- RUNX1 (RUNX family transcription factor 1)
- SDHB (succinate dehydrogenase complex iron sulfur subunit B)
- SFTPB (surfactant protein B)
- SIPA1L3 (signal induced proliferation associated 1 like 3)
- SLC12A4 (solute carrier family 12 member 4)
- SLC2A3 (solute carrier family 2 member 3)
- SLC39A9 (solute carrier family 39 member 9)
- SLCO1B1 (solute carrier organic anion transporter family member 1B1)
- SMAD5 (SMAD family member 5)
- SOS2 (SOS Ras/Rho guanine nucleotide exchange factor 2)
- SSTR5 (somatostatin receptor 5)
- STX7 (syntaxin 7)
- SYDE1 (synapse defective Rho GTPase activating protein 1)
- TBX3 (T-box transcription factor 3)
- TGFBR3 (transforming growth factor beta receptor 3)
- THPO (thrombopoietin)
- TMEM212 (transmembrane protein 212)
- TSPAN2 (tetraspanin 2)
- TSSK2 (testis specific serine kinase 2)
- VTCN1 (V-set domain containing T cell activation inhibitor 1)
- ZNF222 (zinc finger protein 222)
- ZNF41 (zinc finger protein 41)
- ZNF589 (zinc finger protein 589)

Decreased expression (100):
ACTR8, ACYP1, ADORA2B, BCL2L2, CCT6B, CDC73, CENPQ, CLCN5, CLDN4, CLEC16A, CLIC3, COQ6, CORT, CRIP1, CRYL1, DNM1, EIF5A2, ETAA1, F3, FAM120C, FANCE, FBXL15, FLOT2, FSTL3, GAN,
GATC, GINS4, GRB7, GTF2H3, ID1, IFI6, IFIT1, IFT140, IGFBP2, IGSF1, KCNN4, KLHL36, KMT5A, LAMA3, LOC730101, LRP5L, LYRM2, MAB21L4, MANBA, MAPK3, MFAP2, MIF, MTHFS, NABP2, NKAIN1,
NOTCH1, NUDT18, OGDH, OR2F1, PACS1, PANK4, PIGL, PIK3R2, PLD3, PLEKHO1, POLD1, RASSF1, RFWD3, RMND1, RNF130, S100A2, S100A6, SCMH1, SERPINB6, SH3GLB2, SKIC2, SLC12A9, SLC17A5, SLC44A1, SMUG1,
SNAI2, SPAG4, STAG3L1, STXBP2, SUSD6, TIMM17B, TIMM50, TOMM22, TSPO, UBIAD1, UNC119, UTP11, VPS33A, VPS39, WDR18, XPNPEP3, XRCC2, ZFYVE21, ZNF394, ZNF428, ZNF446, ZNF652, ZNF692, ZNF91, ZNHIT2
